Gene list: apomorphine-5283
Species: Homo sapiens
Database: Enrichr library Old CMAP
Set type: genes differentially expressed after treatment with a drug or compound
Resource: http://www.broadinstitute.org/cmap/

Up-regulated or higher (100):
FGL1, PRMT2IP, FAM204A, ASB1, PLEKHG6, SLC44A1, IRS2, ZNF79, SLC27A6, ADCK2, EPB41L4B, RANBP1, C2, CYP2B7P, KRT19P2, GRIP2, GPRC5C, ADGRE5, CEP85, PODNL1, SLC16A1, MXD3, DDX6, ALDH3B1, KCNG1,
UTP25, NFKBIB, TRMT9B, GPRC5B, COA1, KDM2A, LINC01963, PRKAG2, LRP12, POMT2, TBC1D4, EML3, POLR1HASP, WDR62, KANSL1L, TPST2, RND2, AGFG1, SLC7A1, ARHGAP33, MAP4, STC1, BBS9, HS3ST3A1, TIPARP,
GNB1L, TNPO2, NPFFR1, ASPH, GIT1, TUBA3C, RNF126P1, PRDX2, PLCB3, ACYP2, ZNF552, HLA-DRB1, ATP8B2, STAT5B, PSD3, ZNF318, EPHA2, FGF12, SLC7A8, BMP15, RPL13, ZW10, TMEM254, TBC1D22A, CYP1A1,
FBXL6, FCHO1, NCALD, IFI6, TAT, CORT, TWF2, TMEM53, B4GALT7, ZBTB3, TEP1, PRF1, IL17RA, CYP1B1, TCF7, DHRS3, VAMP5, IFITM1, FLI1, PRKD3, CASP9, MEFV, TRIM14, NADK, BLTP3B

Down-regulated or lower (100):
- MARCHF3
- ACSS3 (acyl-CoA synthetase short chain family member 3)
- ADAM15 (ADAM metallopeptidase domain 15)
- AKTIP (AKT interacting protein)
- ANKRD40 (ankyrin repeat domain 40)
- ANKZF1 (ankyrin repeat and zinc finger peptidyl tRNA hydrolase 1)
- APOD (apolipoprotein D)
- ATG4A (autophagy related 4A cysteine peptidase)
- ATP7B (ATPase copper transporting beta)
- BCCIP (BRCA2 and CDKN1A interacting protein)
- BEX4 (brain expressed X-linked 4)
- BRD9 (bromodomain containing 9)
- CCDC170 (coiled-coil domain containing 170)
- CENPQ (centromere protein Q)
- CHST10 (carbohydrate sulfotransferase 10)
- CLSPN (claspin)
- COL4A5 (collagen type IV alpha 5 chain)
- COPS7A (COP9 signalosome subunit 7A)
- COPS7B (COP9 signalosome subunit 7B)
- CORO2A (coronin 2A)
- CRYZL1 (crystallin zeta like 1)
- DHRS7B (dehydrogenase/reductase 7B)
- ECHDC3 (enoyl-CoA hydratase domain containing 3)
- ENTPD5 (ectonucleoside triphosphate diphosphohydrolase 5)
- EXOC5 (exocyst complex component 5)
- FANCC (FA complementation group C)
- FANCE (FA complementation group E)
- FERRY3 (FERRY endosomal RAB5 effector complex subunit 3)
- FHIP2B (FHF complex subunit HOOK interacting protein 2B)
- FHOD1 (formin homology 2 domain containing 1)
- FRAT1 (FRAT regulator of Wnt signaling pathway 1)
- GAA (alpha glucosidase)
- GCHFR (GTP cyclohydrolase I feedback regulator)
- H1-0 (H1.0 linker histone)
- H2AC14 (H2A clustered histone 14)
- H2BC12L (H2B clustered histone 12 like)
- HEMK2 (HemK methyltransferase 2, ETF1 glutamine and histone H4 lysine)
- HMGB3P1 (high mobility group box 3 pseudogene 1)
- IRF6 (interferon regulatory factor 6)
- ITGA2 (integrin subunit alpha 2)
- KIF3A (kinesin family member 3A)
- KLHL36 (kelch like family member 36)
- LINC00115 (long independently transcribed non-coding RNA 115)
- LMNB1 (lamin B1)
- LMNB2 (lamin B2)
- LYPLA2P1 (LYPLA2 pseudogene 1)
- MAFB (MAF bZIP transcription factor B)
- MBTPS2 (membrane bound transcription factor peptidase, site 2)
- MEIS3P1 (Meis homeobox 3 pseudogene 1)
- METTL4 (methyltransferase 4, N6-adenosine)
- MINDY1 (MINDY lysine 48 deubiquitinase 1)
- MTCL1 (microtubule crosslinking factor 1)
- NDST2 (N-deacetylase and N-sulfotransferase 2)
- OSGEPL1 (O-sialoglycoprotein endopeptidase like 1)
- PAFAH1B2 (platelet activating factor acetylhydrolase 1b catalytic subunit 2)
- PARD6A (par-6 family cell polarity regulator alpha)
- PCYT1A (phosphate cytidylyltransferase 1A, choline)
- PECR (peroxisomal trans-2-enoyl-CoA reductase)
- PLEKHA1 (pleckstrin homology domain containing A1)
- POLR3D (RNA polymerase III subunit D)
- POMGNT1 (protein O-linked mannose N-acetylglucosaminyltransferase 1 (beta 1,2-))
- PP14571
- PPP1R3C (protein phosphatase 1 regulatory subunit 3C)
- PYCR3 (pyrroline-5-carboxylate reductase 3)
- RCOR3 (REST corepressor 3)
- RHBDF1 (rhomboid 5 homolog 1)
- RHOG (ras homolog family member G)
- RIBC2 (RIB43A domain with coiled-coils 2)
- RTL8A (retrotransposon Gag like 8A)
- SGPP1 (sphingosine-1-phosphate phosphatase 1)
- SGTA (small glutamine rich tetratricopeptide repeat co-chaperone alpha)
- SLC29A3 (solute carrier family 29 member 3)
- SPSB1 (splA/ryanodine receptor domain and SOCS box containing 1)
- SRSF4 (serine and arginine rich splicing factor 4)
- SSBP3 (single stranded DNA binding protein 3)
- STK16 (serine/threonine kinase 16)
- TANC2 (tetratricopeptide repeat, ankyrin repeat and coiled-coil containing 2)
- TBC1D16 (TBC1 domain family member 16)
- TESK2 (testis associated actin remodelling kinase 2)
- TIMM22 (translocase of inner mitochondrial membrane 22)
- TIMM9 (translocase of inner mitochondrial membrane 9)
- TLN1 (talin 1)
- TMOD3 (tropomodulin 3)
- TP53BP1 (tumor protein p53 binding protein 1)
- TPCN1 (two pore segment channel 1)
- TRAF5 (TNF receptor associated factor 5)
- TRMT2A (tRNA methyltransferase 2A)
- TTC4 (tetratricopeptide repeat domain 4)
- USP21 (ubiquitin specific peptidase 21)
- VWA1 (von Willebrand factor A domain containing 1)
- WLS (Wnt ligand secretion mediator)
- YEATS4 (YEATS domain containing 4)
- YPEL5 (yippee like 5)
- ZBED1 (zinc finger BED-type containing 1)
- ZMIZ1 (zinc finger MIZ-type containing 1)
- ZNF184 (zinc finger protein 184)
- ZNF212 (zinc finger protein 212)
- ZNF571 (zinc finger protein 571)
- ZNF668 (zinc finger protein 668)
- ZNF692 (zinc finger protein 692)
